Organism: Homo sapiens
Source: Harmonizome dataset CMAP Signatures of Differentially Expressed Genes for Small Molecules
Set type: small molecule perturbation
Association: gene-small molecule associations by differential expression of gene following small molecule perturbation
Measurement: gene expression by microarray

Increased expression (99):
ACSL4, AMH, AMPD1, APOE, APOL6, ARAP1, ARTN, B3GNT4, B9D1, BAZ2A, BCKDHB, BCL2L2, BRME1, BTBD2, CAPN15, CDC14A, CES3, CFAP44, CLDN11, CLIC2, CNOT9, CNPY3, CRAT, CXCL12, CYP2A6,
CYP4F11, DNAJC28, DOCK6, EGR3, EHBP1L1, ENPEP, FAM168A, FBXL7, FLOT1, GNAS, GRK6, H3C11, HROB, IGHA1, JHY, KAZN, KCNMA1, KCNQ3, LCOR, LIN7A, LINC03124, LPCAT4, MOCS1, MTA1, MTMR1,
MYBL1, MYOZ3, NAAA, NDUFAF5, NHERF2, NMRK1, NOTCH4, NPY1R, NUDT18, NUP188, NUP210, NUP54, OGT, OR2F1, OSGIN1, PARP8, PDZK1, PER3, PILRA, PLAC1, PLEK, PLEKHG3, PPP2R5B, PRB1, PVR,
PYCR3, RAC2, RAPGEFL1, RBFA, RET, RPL7, SFXN3, SNTA1, SOX9, SPAG8, SRC, SRD5A3, TBL2, TFF2, TGM2, THBS1, TPM2, TRIM29, TSPAN32, USF2, XYLB, YTHDC1, ZMIZ2, ZNF174

Decreased expression (98):
- BTF3P11 (basic transcription factor 3 pseudogene 11)
- ZNF205 (zinc finger protein 205)
- PRPH (peripherin)
- RNF122 (ring finger protein 122)
- WFDC2 (WAP four-disulfide core domain 2)
- TEAD1 (TEA domain transcription factor 1)
- GSTT4 (glutathione S-transferase theta 4)
- DCAF16 (DDB1 and CUL4 associated factor 16)
- NEK11 (NIMA related kinase 11)
- GNG7 (G protein subunit gamma 7)
- ATG16L1 (autophagy related 16 like 1)
- S100A9 (S100 calcium binding protein A9)
- STAB2 (stabilin 2)
- DTX4 (deltex E3 ubiquitin ligase 4)
- VAX2 (ventral anterior homeobox 2)
- RAB27B (RAB27B, member RAS oncogene family)
- LOC729164
- H1-3 (H1.3 linker histone, cluster member)
- TMC5 (transmembrane channel like 5)
- PLTP (phospholipid transfer protein)
- TRIM66 (tripartite motif containing 66)
- ALDH1A3 (aldehyde dehydrogenase 1 family member A3)
- SAMSN1 (SAM domain, SH3 domain and nuclear localization signals 1)
- LRP5L (LDL receptor related protein 5 like (pseudogene))
- TCTN2 (tectonic family member 2)
- KPNA5 (karyopherin subunit alpha 5)
- FBXW12 (F-box and WD repeat domain containing 12)
- GNG4 (G protein subunit gamma 4)
- PLA2G3 (phospholipase A2 group III)
- DNAL4 (dynein axonemal light chain 4)
- ARID3B (AT-rich interaction domain 3B)
- ASIC3 (acid sensing ion channel subunit 3)
- ADTRP (androgen dependent TFPI regulating protein)
- CSF1R (colony stimulating factor 1 receptor)
- ZNF770 (zinc finger protein 770)
- PTK6 (protein tyrosine kinase 6)
- RIN1 (Ras and Rab interactor 1)
- STX1A (syntaxin 1A)
- NFAT5 (nuclear factor of activated T cells 5)
- POLR1HASP (POLR1H antisense, pseudogene)
- ALS2CL (ALS2 C-terminal like)
- WDR76 (WD repeat domain 76)
- SLC12A6 (solute carrier family 12 member 6)
- INCENP (inner centromere protein)
- CST6 (cystatin E/M)
- LTBP2 (latent transforming growth factor beta binding protein 2)
- PTPRS (protein tyrosine phosphatase receptor type S)
- HLA-J (major histocompatibility complex, class I, J (pseudogene))
- IFIT1 (interferon induced protein with tetratricopeptide repeats 1)
- CCDC71 (coiled-coil domain containing 71)
- FAM110B (family with sequence similarity 110 member B)
- SNX15 (sorting nexin 15)
- F2R (coagulation factor II thrombin receptor)
- C8ORF60
- MDM4 (MDM4 regulator of p53)
- NCALD (neurocalcin delta)
- ZKSCAN3 (zinc finger with KRAB and SCAN domains 3)
- EPHA4 (EPH receptor A4)
- RIN2 (Ras and Rab interactor 2)
- PLXNB3 (plexin B3)
- ARHGEF6 (Rac/Cdc42 guanine nucleotide exchange factor 6)
- PIGQ (phosphatidylinositol glycan anchor biosynthesis class Q)
- PRR14L (proline rich 14 like)
- ZNF286A (zinc finger protein 286A)
- PHLPP1 (PH domain and leucine rich repeat protein phosphatase 1)
- RPL13P5 (ribosomal protein L13 pseudogene 5)
- LOC100286895 (cell division cycle 27 homolog pseudogene)
- CLIP4 (CAP-Gly domain containing linker protein family member 4)
- TGFB3 (transforming growth factor beta 3)
- LZTFL1 (leucine zipper transcription factor like 1)
- IDI2-AS1 (IDI2 antisense RNA 1)
- C14orf93 (chromosome 14 open reading frame 93)
- LGALS4 (galectin 4)
- CNKSR2 (connector enhancer of kinase suppressor of Ras 2)
- CYP2R1 (cytochrome P450 family 2 subfamily R member 1)
- RELN (reelin)
- CCNO (cyclin O)
- EGLN3 (egl-9 family hypoxia inducible factor 3)
- ZNF606 (zinc finger protein 606)
- FAM169A (family with sequence similarity 169 member A)
- BMP4 (bone morphogenetic protein 4)
- ZNF480 (zinc finger protein 480)
- PREX2 (phosphatidylinositol-3,4,5-trisphosphate dependent Rac exchange factor 2)
- SCGB2A2 (secretoglobin family 2A member 2)
- TMEM212 (transmembrane protein 212)
- CPA4 (carboxypeptidase A4)
- H3C2 (H3 clustered histone 2)
- CNNM1 (cyclin and CBS domain divalent metal cation transport mediator 1)
- EXD3 (exonuclease 3'-5' domain containing 3)
- BBC3 (BCL2 binding component 3)
- ZBTB22 (zinc finger and BTB domain containing 22)
- NOL12 (nucleolar protein 12)
- CAMK1D (calcium/calmodulin dependent protein kinase ID)
- TEP1 (telomerase associated protein 1)
- NEAT1 (nuclear paraspeckle assembly transcript 1)
- TRPV1 (transient receptor potential cation channel subfamily V member 1)
- BAG4 (BAG cochaperone 4)
- GID4 (GID complex subunit 4 homolog)

Gene set: estropipate-6808
